Organism: Homo sapiens
Source: Harmonizome dataset Tahoe Therapeutics Tahoe 100M Perturbation Atlas
Set type: drug perturbation
Association: gene-drug perturbation associations by differential expression of gene following drug perturbation
Measurement: gene expression by RNA-seq

Increased expression (100):
- PCBP2 (poly(rC) binding protein 2)
- CYP1B1 (cytochrome P450 family 1 subfamily B member 1)
- FN1 (fibronectin 1)
- RASSF8 (Ras association domain family member 8)
- FNDC3B (fibronectin type III domain containing 3B)
- SCD (stearoyl-CoA desaturase)
- MYOF (myoferlin)
- MCL1 (MCL1 apoptosis regulator, BCL2 family member)
- CD109 (CD109 molecule)
- PGK1 (phosphoglycerate kinase 1)
- HSP90AB1 (heat shock protein 90 alpha family class B member 1)
- NAMPT (nicotinamide phosphoribosyltransferase)
- EEF2 (eukaryotic translation elongation factor 2)
- TBC1D8 (TBC1 domain family member 8)
- HSPA5 (heat shock protein family A (Hsp70) member 5)
- NALF1 (NALCN channel auxiliary factor 1)
- DGKD (diacylglycerol kinase delta)
- STC2 (stanniocalcin 2)
- IGFBP3 (insulin like growth factor binding protein 3)
- EPB41L3 (erythrocyte membrane protein band 4.1 like 3)
- SPOCK1 (SPARC (osteonectin), cwcv and kazal like domains proteoglycan 1)
- CDH13 (cadherin 13)
- GDA (guanine deaminase)
- NRCAM (neuronal cell adhesion molecule)
- ENO1 (enolase 1)
- COL5A2 (collagen type V alpha 2 chain)
- PCBP3 (poly(rC) binding protein 3)
- PTPN12 (protein tyrosine phosphatase non-receptor type 12)
- DPP10 (dipeptidyl peptidase like 10)
- NQO1 (NAD(P)H quinone dehydrogenase 1)
- TRIO (trio Rho guanine nucleotide exchange factor)
- RPL3 (ribosomal protein L3)
- TMSB10 (thymosin beta 10)
- FTH1 (ferritin heavy chain 1)
- HSP90B1 (heat shock protein 90 beta family member 1)
- PTEN (phosphatase and tensin homolog)
- HSPD1 (heat shock protein family D (Hsp60) member 1)
- SOD2 (superoxide dismutase 2)
- DNER (delta/notch like EGF repeat containing)
- GNPDA1 (glucosamine-6-phosphate deaminase 1)
- ZEB2 (zinc finger E-box binding homeobox 2)
- FTL (ferritin light chain)
- COL4A6 (collagen type IV alpha 6 chain)
- NPAS2 (neuronal PAS domain protein 2)
- IGF1R (insulin like growth factor 1 receptor)
- CALR (calreticulin)
- ATP2B1 (ATPase plasma membrane Ca2+ transporting 1)
- PHLDA1 (pleckstrin homology like domain family A member 1)
- DDIT4 (DNA damage inducible transcript 4)
- RPS18 (ribosomal protein S18)
- LDHA (lactate dehydrogenase A)
- TXNRD1 (thioredoxin reductase 1)
- TIPARP (TCDD inducible poly(ADP-ribose) polymerase)
- SLC7A2 (solute carrier family 7 member 2)
- PRKD3 (protein kinase D3)
- AGFG1 (ArfGAP with FG repeats 1)
- HIPK2 (homeodomain interacting protein kinase 2)
- ASPH (aspartate beta-hydroxylase)
- HSP90AA1 (heat shock protein 90 alpha family class A member 1)
- SQSTM1 (sequestosome 1)
- BIRC6 (baculoviral IAP repeat containing 6)
- SERPINE2 (serpin family E member 2)
- SEMA3A (semaphorin 3A)
- CTBP2 (C-terminal binding protein 2)
- USP9X (ubiquitin specific peptidase 9 X-linked)
- TNFRSF19 (TNF receptor superfamily member 19)
- HLA-A (major histocompatibility complex, class I, A)
- HNRNPA1 (heterogeneous nuclear ribonucleoprotein A1)
- SERPINB2 (serpin family B member 2)
- SLC39A8 (solute carrier family 39 member 8)
- NHSL1 (NHS like 1)
- CD46 (CD46 molecule)
- HNRNPA2B1 (heterogeneous nuclear ribonucleoprotein A2/B1)
- PAG1 (phosphoprotein membrane anchor with glycosphingolipid microdomains 1)
- FAM13A (family with sequence similarity 13 member A)
- SAMD4A (sterile alpha motif domain containing 4A)
- LPP (LIM domain containing preferred translocation partner in lipoma)
- PDIA6 (protein disulfide isomerase family A member 6)
- AKAP13 (A-kinase anchoring protein 13)
- NCOR2 (nuclear receptor corepressor 2)
- CXCL5 (C-X-C motif chemokine ligand 5)
- MGAT5 (alpha-1,6-mannosylglycoprotein 6-beta-N-acetylglucosaminyltransferase)
- RNF145 (ring finger protein 145)
- ATXN1 (ataxin 1)
- PTMA (prothymosin alpha)
- ANXA2 (annexin A2)
- TBXT (T-box transcription factor T)
- PPP1R15A (protein phosphatase 1 regulatory subunit 15A)
- NIPA1 (NIPA magnesium transporter 1)
- MB21D2 (Mab-21 domain containing 2)
- SREBF2 (sterol regulatory element binding transcription factor 2)
- GNAS (GNAS complex locus)
- CXCL8 (C-X-C motif chemokine ligand 8)
- HYOU1 (hypoxia up-regulated 1)
- GRB10 (growth factor receptor bound protein 10)
- PDIA4 (protein disulfide isomerase family A member 4)
- TPM3 (tropomyosin 3)
- RBPJ (recombination signal binding protein for immunoglobulin kappa J region)
- NUP58 (nucleoporin 58)
- FLNA (filamin A)

Decreased expression (100):
- CD55 (CD55 molecule (Cromer blood group))
- GAPDH (glyceraldehyde-3-phosphate dehydrogenase)
- GRAMD1B (GRAM domain containing 1B)
- PITPNC1 (phosphatidylinositol transfer protein cytoplasmic 1)
- TM4SF1 (transmembrane 4 L six family member 1)
- ZC3HAV1 (zinc finger CCCH-type containing, antiviral 1)
- PDE10A (phosphodiesterase 10A)
- LIMCH1 (LIM and calponin homology domains 1)
- MAML3 (mastermind like transcriptional coactivator 3)
- TPT1 (tumor protein, translationally-controlled 1)
- SLC2A13 (solute carrier family 2 member 13)
- ADAMTS6 (ADAM metallopeptidase with thrombospondin type 1 motif 6)
- RGS2 (regulator of G protein signaling 2)
- ABL2 (ABL proto-oncogene 2, non-receptor tyrosine kinase)
- FNDC3A (fibronectin type III domain containing 3A)
- MDM2 (MDM2 proto-oncogene)
- IMMP2L (inner mitochondrial membrane peptidase subunit 2)
- DST (dystonin)
- RPS6 (ribosomal protein S6)
- PLEKHA5 (pleckstrin homology domain containing A5)
- DOCK5 (dedicator of cytokinesis 5)
- COL4A5 (collagen type IV alpha 5 chain)
- PLCB4 (phospholipase C beta 4)
- NT5C2 (5'-nucleotidase, cytosolic II)
- ACTG1 (actin gamma 1)
- PSD3 (pleckstrin and Sec7 domain containing 3)
- RPS24 (ribosomal protein S24)
- RPS2 (ribosomal protein S2)
- ANTXR1 (ANTXR cell adhesion molecule 1)
- HERC4 (HECT and RLD domain containing E3 ubiquitin protein ligase 4)
- PRKN (parkin RBR E3 ubiquitin protein ligase)
- EXT1 (exostosin glycosyltransferase 1)
- PDE4D (phosphodiesterase 4D)
- IFIT3 (interferon induced protein with tetratricopeptide repeats 3)
- SORBS2 (sorbin and SH3 domain containing 2)
- RPL36A (ribosomal protein L36a)
- ITGA2 (integrin subunit alpha 2)
- BPTF (bromodomain PHD finger transcription factor)
- ELL2 (elongation factor for RNA polymerase II 2)
- RPLP1 (ribosomal protein lateral stalk subunit P1)
- MT2A (metallothionein 2A)
- RPS8 (ribosomal protein S8)
- CD44 (CD44 molecule (IN blood group))
- RNF19A (ring finger protein 19A, RBR E3 ubiquitin protein ligase)
- SLF1 (SMC5/6 complex localization factor 1)
- SRGAP1 (SLIT-ROBO Rho GTPase activating protein 1)
- ADARB2 (adenosine deaminase RNA specific B2 (inactive))
- TAF1D (TATA-box binding protein associated factor, RNA polymerase I subunit D)
- RABGAP1L (RAB GTPase activating protein 1 like)
- VDAC1 (voltage dependent anion channel 1)
- CFLAR (CASP8 and FADD like apoptosis regulator)
- PALLD (palladin, cytoskeletal associated protein)
- RPL26 (ribosomal protein L26)
- CEP350 (centrosomal protein 350)
- DISP1 (dispatched RND transporter family member 1)
- EXOC6B (exocyst complex component 6B)
- RPL7A (ribosomal protein L7a)
- ITFG1 (integrin alpha FG-GAP repeat containing 1)
- MBD5 (methyl-CpG binding domain protein 5)
- OSMR (oncostatin M receptor)
- ERC2 (ELKS/RAB6-interacting/CAST family member 2)
- ASH1L (ASH1 like histone lysine methyltransferase)
- PCED1B (PC-esterase domain containing 1B)
- NHS (NHS actin remodeling regulator)
- RABGEF1 (RAB guanine nucleotide exchange factor 1)
- PTPRM (protein tyrosine phosphatase receptor type M)
- LRRFIP1 (LRR binding FLII interacting protein 1)
- NABP1 (nucleic acid binding protein 1)
- PPFIBP1 (PPFIB scaffold protein 1)
- EPHA4 (EPH receptor A4)
- CSGALNACT1 (chondroitin sulfate N-acetylgalactosaminyltransferase 1)
- MNAT1 (MNAT1 component of CDK activating kinase)
- FAF1 (Fas associated factor 1)
- RPL6 (ribosomal protein L6)
- S100A10 (S100 calcium binding protein A10)
- TFPI2 (tissue factor pathway inhibitor 2)
- CCDC68 (coiled-coil domain containing 68)
- KIAA0825 (KIAA0825)
- RPS23 (ribosomal protein S23)
- CRIM1 (cysteine rich transmembrane BMP regulator 1)
- MYO9A (myosin IXA)
- RPL39 (ribosomal protein L39)
- BCAR3 (BCAR3 adaptor protein, NSP family member)
- HDAC4 (histone deacetylase 4)
- RASAL2 (RAS protein activator like 2)
- RPL38 (ribosomal protein L38)
- SRPK2 (SRSF protein kinase 2)
- RPS21 (ribosomal protein S21)
- RPLP2 (ribosomal protein lateral stalk subunit P2)
- IFIT2 (interferon induced protein with tetratricopeptide repeats 2)
- GREM2 (gremlin 2, DAN family BMP antagonist)
- ROCK2 (Rho associated coiled-coil containing protein kinase 2)
- OXSR1 (oxidative stress responsive kinase 1)
- KTN1 (kinectin 1)
- RPS16 (ribosomal protein S16)
- ARB2A (ARB2 cotranscriptional regulator A)
- ASCC3 (activating signal cointegrator 1 complex subunit 3)
- DPYD (dihydropyrimidine dehydrogenase)
- RPLP0 (ribosomal protein lateral stalk subunit P0)
- ZBTB38 (zinc finger and BTB domain containing 38)

Gene set: Dapagliflozin ((2S)-1,2-propanediol, hydrate)_NCI-H460
Dapagliflozin ((2S)-1,2-propanediol, hydrate) perturbation in NCI-H460 cell line (Tahoe Therapeutics)
